Organism: Homo sapiens
Source: Enrichr library L1000 Kinase and GPCR Perturbations
Set type: genes differentially expressed after knockdown, knockout, mutation or overexpression of the named gene
Resource: https://clue.io/

Up-regulated or higher (300):
A2M, ABHD8, ACADVL, ACKR2, ADAM18, ADAM5, ADCYAP1R1, ADRA1A, AFF3, AGGF1, ALKBH4, AMELY, ANGEL2, ANKRD26, ANKS1B, ANP32CP, APC, APEX1, ASIP, ASS1, ATAD5, ATXN3, AZGP1P1, BFSP2, BTN2A3P,
C19orf73, C22orf31, C2CD2L, CACNA1B, CAMK2N1, CAPN10, CCDC30, CCDC70, CDC40, CDH9, CDK13, CDK20, CDK5R1, CEP104, CEP41, CEP97, CHRNA4, CHST10, CLASRP, COPS2, CPE, CRABP1, CRHR2, CROCC, CSTF1,
CTAGE1, CTAGE11P, CUZD1, CYP2R1, DENND1B, DFFB, DGKE, DHX34, DIAPH2-AS1, DLGAP1, DNAAF8, DNAJC7, DRC11, DRD3, DTNA, DTNB, EDA, EDRF1, EFNA2, EN2, EPHA5, ERCC6L, ERICH1, ETAA1, ETV2,
EVI5, EZH1, F2RL2, FAF2, FAM120C, FAM182B, FASTKD4, FBXL18, FBXO11, FBXO42, FEM1B, FILIP1L, FKBP4, FLJ13224, FRMPD4, FTSJ3, FZR1, GAD2, GNAO1, GOLGA5, GPR135, GPR173, GPR75, GRIK4, GRIN2D,
GRIP1, GUCY1B2, GUCY2D, H4C7, H6PD, HTR5A, HTR7P1, HYDIN, ICE2, IDH1, IKZF2, INTS14, INVS, IP6K1, IZUMO4, KAZN, KCNC1, KEAP1, KHDC4, KIF17, KLHL11, KLHL22, KLHL4, KRI1, KRT23,
KRT35, KRTAP4-7, LATS1, LCMT2, LCOR, LFNG, LGALS13, LINC03124, LMO1, LOC100130331, LOC100507619, LRRC36, LRRN2, LUZP1, MAGEB4, MAGI2, MAP2K5, MAP7, MAU2, MC2R, METTL2B, MINAR1, MMP20, MRNIP, MRPL13,
MTMR10, MTNR1A, MUSK, MYCNOS, N4BP2L2-IT2, NDUFA13, NDUFA9, NEUROG3, NFKB2, NFKBIE, NKIRAS2, NOL10, NOX3, NPFF, NPTX2, NR2C1, NRF1, OR10C1, OR1E1, OR1F2P, OR2H1, OR7E24, OTOF, PAPOLG, PARPBP,
PCDHGA8, PDAP1, PDCD2, PDE11A, PEG10, PEX11A, PEX5, PFDN6, PFN1, PGK2, PHEX, PIN1P1, PPIAL4A, PPY2P, PRKAR1B, PRPS1L1, PSMC5, PSMD12, PTTG3P, RAE1, RAN, RARS2, RASGRP2, RASSF8, RBM26,
RBM39, RBM48, RBMXL2, RDH14, RGCC, RNF32, RPA4, RPL10L, RPS2P45, RPUSD2, RUNX2, SAFB, SAP130, SARS1, SBNO1, SCAND2P, SDC1, SDHA, SDHAP1, SH2D3C, SH3PXD2A, SIKE1, SLC14A2, SLC25A42, SLC25A6,
SLC38A1, SLC66A3, SLTM, SMAD5-AS1, SMC3, SMG6, SMNDC1, SNAPC5, SOX2, SOX30, SPACA9, SPAM1, SPATA1, SPPL2B, SPTLC3, SUPT7L, TAS2R13, TCP10L3, TECTA, THAP3, TIMP1, TMEM70, TMOD2, TMPRSS6, TMSB10,
TNFSF11, TNKS, TNP2, TNR, TPSG1, TRIM52, TRIP11, TRMT9B, TRPC3, TRPC5, TSSC4, TSSK1B, TTLL5, ULK4, USP46, VPS13C, VPS53, WAPL, WARS2, WNT1, WNT2B, WRAP73, XCR1, ZBTB3, ZFR,
ZHX3, ZIM2, ZKSCAN4, ZKSCAN8, ZMYM4, ZNF132, ZNF142, ZNF154, ZNF205-AS1, ZNF24, ZNF324, ZNF337, ZNF343, ZNF442, ZNF444, ZNF460, ZNF518A, ZNF550, ZNF609, ZNF614, ZNF814, ZNF839, ZP2, ZSWIM1, ZXDC

Down-regulated or lower (300):
DNAJC4, SIGLEC8, ADARB1, INKA2, FAM90A1, ZNF646, B4GALT4, PILRA, PCDHA2, CHAC1, PIGC, PRDM11, HLA-DOA, TBC1D29P, INSRR, KIRREL1, TMCO1, CPED1, FGF22, GNRH2, PPARA, MON1B, RCE1, A4GALT, LIMK1,
LAMTOR2, SENP7, OCLM, XYLB, RAB7A, TAAR5, COA7, KSR1, NAGLU, AZI2, SLC2A9, PXN, HFE, SNU13, NPAP1, CXCR6, PVT1, MGAT5, PIGL, LPAL2, FN1, VAV2, CDKAL1, SLC39A9, MMP16,
TOP3A, KLRD1, FLOT2, KPLCE, PTPRS, BEAN1, FZD9, EXTL1, EMX1, SLC35F6, AVP, LZTS1, RPS15, SPN, E2F4, GM2A, VWA7, NKX6-1, PRAMEF10, TUBB7P, KIR2DS1, FLJ20712, MED8, SLC37A4, C3orf36,
ATP6V1D, SLC35A2, NOP56, SLC6A7, NPHP1, TNS4, BTD, CASR, CPNE7, RNLS, CCDC9, IFNA21, IGSF9B, DALRD3, STK24, CHD4, PDLIM7, CRCP, SLC12A4, FAM114A2, ATXN2L, HOXB3, CSF1, SGCD, OR7C1,
ATP8B2, FAM222B, PTGDR, FOXD2, RBBP9, ADM2, STAT2, SLC22A13, PDZD7, LIM2, CACNG5, KDM6B, CHRNE, ATP1B4, MASP1, ARCN1, HS1BP3, VSX1, SSX3, FBXO40, INTS7, CYP2W1, AOC4P, MYL7, SIRAL2,
RPS27, SLC22A6, PCDHA10, HEYL, SLC35C1, PLOD3, CSN1S1, AMN, RPL21, TMEM238L, NECTIN1, TAB1, RBM17, FAM66D, MR1, OSM, NFYA, ARR3, PACC1, PDPR, AP4S1, CASC3, CENPO, LOC100507630, CRYGC,
SLC6A6, CYP2A7P1, ARSD, SLC16A5, LINC01711, IKZF4, MC1R, PTGER3, NR6A1, FKBP15, MAP4K2, HGC6.3, EEF1G, RPL23AP53, DPYSL2, ABCB9, IL1RAPL2, ALPG, RPL19, SCLY, ARG2, HABP4, PHKG2, THOC5, BRD7P3,
TCL6, MAST2, GUCA1B, KIF1C, B4GALNT1, HYOU1, KRT18, CACNA1C, MBL1P, TRIM17, WDR55, CNOT1, DNAJA4, PTAFR, COG7, VDAC1, JAK3, NACA4P, KDM8, GPR137, CLCN1, ANAPC13, CCL24, NFRKB, LINC02249,
EVPL, HOXD9, TOLLIP, MPDU1, ANKMY1, TRAV8-3, GPATCH4, KCNC4, MRTFA, KIF26B, LOC100131532, TRGV5, NCLN, SLC16A8, SSX5, DUX4L8, HOXA4, OR2F2, KIR2DL2, SNRNP27, MOS, FOXI1, GIPR, ITSN1, SLC39A1,
OXT, RFX3, MTNR1B, RBP3, DCAF4, DIO3, TGFB1, TIMM17B, SYDE1, N4BP2L1, FOXRED2, BTN1A1, GPSM3, HNF1A, TRBV10-2, FGF6, KRT3, MYT1, PCYT1B, DRG2, TXN2, CRHR1, DCTPP1, RPL30, LIMD1,
UBB, LINC00474, FGF17, RTEL1, RPS6, RAB6A, UCP3, NKX2-5, DENND6B, HIVEP3, PHLDB1, SIGLEC5, SPAG7, ACTG1, SLC9A7, LILRA6, FOXC2, ARSB, FRAS1, LIFR, CD86, ARMC7, UAP1L1, OSBPL7, HNF4A,
CLEC4A, C13ORF41, CACNA1S, OR6A2, KEL, KCNC2, HSPA8, GSK3A, KCNG1, PABPC3, FHIT, GCGR, SLC26A1, RAB3D, NUP93, PTGER1, P2RX3, SRPRA, IQCC, UNC93A, GART, CDKL5, ZNF280A, R3HDM4, SIGLEC7

Gene list: ALK knockdown 96h HEPG2
